Organism: Mus musculus
Source: Enrichr library Disease Perturbations from GEO
Set type: genes differentially expressed in disease samples or models against controls
Resource: http://www.ncbi.nlm.nih.gov/geo/

Up-regulated or higher (294):
Rpl37rt, Psmb7, Cyrib, Gnb2, Cmpk1, Oaz1-ps, Gm9790, Rps27rt, Smim14, H1f2, Cyp2b10, Dap, Nipal2, Naip6, Suco, Gm7334, Ctnnb1, Chchd2l2, Calm1, Krt18, Grina, Ctsl, Gpx3, Ddit4, Uqcr11,
Pdzk1, Pgap2, Magt1, Ldha, Sqor, Bsg, Gm12191, Nucb2, Arpc2, Tpi1, Scd2, Spint2, Pak1, Ucp2, Cd9, Pld3, Rnf130, Tle5, Hnrnpa2b1, Arg2, Pygb, Gmpr, Myo5b, Gusb, Slc25a39,
Psmd8, Plet1, Ly6c1, Edem2, Fth1, Atp6ap1, Dach2, Ifit1, Rps26, Cap1, Dnpep, Gpi1, Hectd1, Tecr, Hnrnpa3, Rps24, Slc4a7, Degs1, Itm2b, Itm2c, Cd164, Btg2, Sat1, Dstn, Tgoln2,
Cmas, Txnip, 9530002B09Rik, Atp6v0c, Epcam, Pgam1, Ywhae, Rrp1, Ssr4, Plekhb2, H2bc4, Cd74, Hnrnpk, Prdx5, Rell1, H2-L, Sgpp1, Oas1a, Sec11c, Bglap2, Dnajc10, Gm3150, Cxcl15, Fam3d, Fuca1,
Ifitm2, Cdh1, Sppl2a, Por, Ppia, Metrnl, Itfg1, Scgb2b27, Gm16374, Ctnnd1, Rgs2, Fam162a, Cnn3, Slc25a30, Saa1, Gm10221, Myl6, Aldh3a2, Slc45a3, Pkm, Clic1, Myl12b, Fam3b, Aldoa, Chchd10,
Ptges3, Elapor1, GM3601, Dram2, Gdpd1, Tph1, Neu1, Ar, Tmed3, Btg1, Atp5f1b, Cltc, Qars1, Sprr2a1, Lsr, Srsf2, Pbsn, Tceal8, Vdac2, Gstt3, Eif4a2, B2m, Rab11a, Fau, Tspan13,
BC094435, Arg1, H2-K1, Tmem45a, Prdx6, Spink1, Cdc50b, Dcxr, Tmed2, Tcp1, Rps15, Calcb, Mfge8, Rnaset2a, Npc2, Higd2a, Cldn7, Cd24a, Tuft1, Phlda1, H2bc13, S100a10, Ly6a, Ndufa3, H2ac18,
Sgk1, Pfn1, Glmp, Tmprss2, Anxa3, Atp1b1, Shisa5, Ace, Trp53inp2, Snx17, Timp2, Gsdmc, Qsox1, Gnas, Gapdh, Rps15a, Efhd2, Oaz1, Atp5mf, Gm11847, Tac1, Cd81, Cyb5r3, Bex3, Lgals3bp,
Dnajc5, Rpl24, Anxa4, Ctsb, Arln, H4c3, Gne, Nfe2l1, S100a11, Psca, Pigr, Itln1, Sprr2a2, Clint1, Rnase1, Neat1, Ocln, Pomp, Rtn4, Ndufv3, Ctsd, Selenof, Ceacam1, Ptgr1, Taldo1,
Apof, Grn, Rhou, Dgat2, Pgk1, Fxyd3, Hsp90aa1, Hacd2, Prr13, Atp5mc3, Ywhah, Nupr1, Wfdc2, Cldn4, Isoc1, Tmbim4, Tnfrsf21, Enpp5, Lamp1, Sdcbp, Serpinb6a, Tspan1, Mansc1, Cyb561, Crabp1,
Gm4076, Hk1, Hexa, Msmb, Slc39a8, H2-D1, Rac1, Upk1a, Lratd1, Anxa13, Krt8, Slc39a11, Eno1b, Actn4, Srsf5, Atp6v1f, Tapbp, Calm2, Nutf2, Slc12a2, Asrgl1, Krt19, Chka, Ndufa1, Bnip3,
Gde1, Ppp1ca, Ang3, Hsp90ab1, Pnrc1, Jund, Mif, Anxa1, Pnliprp1, Cystm1, Lrrc26, Arpc1b, Ehf, Wdr1, Tmsb4x, Ank, Parm1, Pfkl, Scamp1

Down-regulated or lower (306):
Mat2a, Hint1, Sec61b, Rps8, Uqcrfs1, Fkbp5, Selenop, Rplp1, Immp1l, Tnfrsf1a, Rpl27a, Sfxn1, Etfb, Sec24c, Copa, Rpl13a, Hdlbp, Hadh, Ubb-ps, Oat, Ddx17, Serping1, Rpl36, Eef1g, Tent5c,
Cggbp1, Bhlha15, C1qbp, H2az1, E430024C06RIK, Rpl15, Dgka, Mxra8, Pycr1, Atp5pf, Rpl13, Reep5, Cela1, Rpl10a, Cald1, Eif3i, Sumo2, Rpl37a, Ubr5, Serp1, Mt2, Rps28, Ap2b1, Csrp1, Rpl23,
Actg1, Atp6v1c2, Hpcal1, Rps14, Ilk, Uso1, Ero1a, Fam98a, Rpl35a, Snrnp27, Stt3b, Rpl17-ps10, Rpl8, Rps10, Igfbp2, Prom1, Ssr3, Myl9, Gsn, Atp2a2, Tagln, Rpl28, Amd1, Pdcd4, Rpl6,
LOC100504949, Tmem234, Rps7, Pomgnt1, Naxd, Ufc1, Rack1, Aldh1a7, Tprg1l, Ogn, Rpl3, Arid2, Sec31a, Uba52, Fhl1, Tpd52, Retnla, Creld2, Eef1a1, Nop10, Copb1, Papss2, Saraf, Gm6788, Actb,
Rps16-ps2, Ccnd2, Yif1a, Tuba1b, Adh1, Rpl4, Lypla2, Tmed9, Tmem39a, Cd59a, Ephx1, Nars1, Gm10269, Tff1, Herpud1, Gnmt, Rps17, Apex1, Hspb1, Cox4i1, Rpl34, Tns1, Crip1, Tmem176b, Tcl1b3,
Spcs3, Sar1a, Gstk1, Rpl31-ps12, Spcs1, Hopx, Col4a1, Col6a3, Rps21, Rnf149, Rpl17-ps9, Rheb, Ndufb11, Abce1, Tpm2, Aldh1a1, Sod1, Phgdh, Rps3, Ndufb8, Ggt1, Rpl7a, Hibadh, Bckdk, Rps18-ps6,
Susd2, Slc50a1, Gm12481, Slc22a12, Cdkn1a, Traf3ip2, Cnn1, Foxa1, Pdia4, Igfbp5, Tma7, LOC100503055, Pdia6, Cldn10, Tuba1a, Mtx1, Slc25a3, Mrfap1, Vcp, Apoe, Anxa2, Degs2, Rpl35, Irs1, Uqcrb,
Arhgef12, Tmem165, Sec23b, Msrb1, Rpl26, Sec61g, Sec16a, Rpl36al, Flna, Col1a2, Hax1, Rps2, Sbp, Snx3, Rpl19, Rpl10, Nme2, Rpl23a, Limch1, Rps5, Maged1, Gm16136, Papss1, Laptm4a, Mapk13,
Prodh, P4hb, Cyp2f2, Serpinh1, Apod, Clptm1, Rplp2, Man1a, Impdh1, Tmem176a, Tram1, Il17re, Pdlim2, Rpl5, Gstp1, Cst3, Slc38a1, Jtb, Cdk2ap1, Rps29, Dcn, Inmt, Sec61a1, 1200016E24RIK, Ptma,
Cox6b1, Hspa5, Npdc1, Smdt1, Hnrnpc, Rps23, Rps18, Cbs, Eci1, Gm10335, Nsfl1c, Ostc, Zfp703, Rnf181, Gpr108, Srp54a, Acta2, Tgm2, Hbb-b1, Gdpd3, U2af2, Azgp1, Rps3a1, Fbxo32, Osbp,
Nudt3, Srm, Slc1a5, Cav1, Mylk, Rpsa, Timp4, Eif4ebp1, Tmem50b, Tnks2, Srrm2, Scd1, Eif5a, Slc35b1, Preb, Kdelr2, Tesk2, Nkx3-1, Tfg, Sparc, Hoxa11os, Gsta4, Gm13430, Hba-a1, Col6a2,
Rps27l, Srpra, Gm11702, Mt1, Gm5805, Cxcl17, S100a6, Gm8225, Abhd14b, Krt15, Fcgbp, Itprid2, Uba5, Clu, Mylip, GM20253, Ahsa1, Rps6-ps4, Cnbp, Myh11, Derl3, MARC2, Rexo2, Slc22a1, Agr2,
Rbbp7, Sel1l3, Psap, Slc37a4, Defb1, Col3a1

Gene set: Cancer of prostate C0376358 mouse GSE1413 sample 48
Study: GSE1413
